Gene list: CPC014 HCC515 6H-m9948-10.0
Species: Homo sapiens
Database: Enrichr library LINCS L1000 Chem Pert
Set type: genes differentially expressed after treatment with a drug or compound
Resource: https://clue.io/

Up-regulated or higher (36):
ANO10, AP1M2, BATF, BCL6, BOP1, CD44, CD46, CDC40, CEP57, DHRS7, DSG2, DYRK2, FPGS, FUS, G6PC2, GLO1, GP9, HNF4A, HYOU1, IFNA2, IGFBP3, LSM14A, LST1, MLLT11, NPR2,
PLXNA1, REEP4, RFX1, RREB1, SND1-IT1, SOD2, SPDEF, SPINK2, TBP, TIMELESS, TRIM13

Down-regulated or lower (59):
- ABCC8 (ATP binding cassette subfamily C member 8)
- ADCY9 (adenylate cyclase 9)
- AHCYL2 (adenosylhomocysteinase like 2)
- AMDHD2 (amidohydrolase domain containing 2)
- ANXA2P1 (annexin A2 pseudogene 1)
- APEH (acylaminoacyl-peptide hydrolase)
- API5 (apoptosis inhibitor 5)
- ATP2B1 (ATPase plasma membrane Ca2+ transporting 1)
- ATP6V0E1 (ATPase H+ transporting V0 subunit e1)
- B4GALT1 (beta-1,4-galactosyltransferase 1)
- BBIP1 (BBSome interacting protein 1)
- CACNA1I (calcium voltage-gated channel subunit alpha1 I)
- CASP1 (caspase 1)
- CCDC91 (coiled-coil domain containing 91)
- CD27 (CD27 molecule)
- CMPK1 (cytidine/uridine monophosphate kinase 1)
- CNOT3 (CCR4-NOT transcription complex subunit 3)
- CNOT4 (CCR4-NOT transcription complex subunit 4)
- CNOT8 (CCR4-NOT transcription complex subunit 8)
- COX7A2 (cytochrome c oxidase subunit 7A2)
- COX7B (cytochrome c oxidase subunit 7B)
- CPNE3 (copine 3)
- CTRB2 (chymotrypsinogen B2)
- DKFZP434A062 (uncharacterized LOC26102)
- DMAC2 (distal membrane arm assembly component 2)
- DTL (denticleless E3 ubiquitin protein ligase adapter)
- EID1 (EP300 interacting inhibitor of differentiation 1)
- EIF5A (eukaryotic translation initiation factor 5A)
- ERC2-IT1 (ERC2 intronic transcript 1)
- FAT1 (FAT atypical cadherin 1)
- GAR1 (GAR1 ribonucleoprotein)
- GRIN1 (glutamate ionotropic receptor NMDA type subunit 1)
- HTR3A (5-hydroxytryptamine receptor 3A)
- IFI44L (interferon induced protein 44 like)
- IL16 (interleukin 16)
- INTS9 (integrator complex subunit 9)
- IPO13 (importin 13)
- LOX (lysyl oxidase)
- MAGEB2 (MAGE family member B2)
- MELK (maternal embryonic leucine zipper kinase)
- MFNG (MFNG O-fucosylpeptide 3-beta-N-acetylglucosaminyltransferase)
- MTCL1 (microtubule crosslinking factor 1)
- PLXND1 (plexin D1)
- PRKCI (protein kinase C iota)
- RELB (RELB proto-oncogene, NF-kB subunit)
- RENBP (renin binding protein)
- RRN3 (RNA polymerase I transcription factor RRN3)
- SIRT3 (sirtuin 3)
- SMYD3 (SET and MYND domain containing 3)
- STAMBP (STAM binding protein)
- WWC2 (WW and C2 domain containing 2)
- ZC3H7B (zinc finger CCCH-type containing 7B)
- ZNF492 (zinc finger protein 492)
- ZNF783 (zinc finger protein 783)
- ZRSR2 (zinc finger CCCH-type, RNA binding motif and serine/arginine rich 2)
- ZSCAN12 (zinc finger and SCAN domain containing 12)
- ZSCAN16 (zinc finger and SCAN domain containing 16)
- ZYX (zyxin)
- ZZEF1 (zinc finger ZZ-type and EF-hand domain containing 1)
